# Perindopril (erbumine)_Hs 766T

Organism: Homo sapiens
Source: Harmonizome dataset Tahoe Therapeutics Tahoe 100M Perturbation Atlas
Set type: drug perturbation
Association: gene-drug perturbation associations by differential expression of gene following drug perturbation
Measurement: gene expression by RNA-seq

Perindopril (erbumine) perturbation in Hs 766T cell line (Tahoe Therapeutics)

Increased expression (100):
FLNB, IL1RAPL1, DPYD, TIMP3, MTSS1, PALM2AKAP2, MSN, LMO7, SLC35F3, PDLIM5, HERC4, PDE4D, PHLDB2, SULF1, RASAL2, DOCK5, PODXL, FOXO1, DDX60L, KCNMA1, ITGA6, ADAMTS6, RAI14, RABGAP1L, ALCAM,
EGFR, ASAP2, EFNA5, UTRN, RAD51B, ITGA2, MACF1, AMOTL1, MECOM, AKAP13, LAMC2, NRIP1, ANO1, PSD3, CD55, EXOC4, EXT1, APLP2, ST3GAL6, FUT8, DGKH, CDK6, CDH11, MPRIP, TSC22D1,
CDC42BPA, GRB10, SMYD3, LAMC1, THSD4, CEMIP, RIN2, HDAC9, PICALM, RCOR1, ZEB1, HSPG2, RNF217, BCAR3, NRG1, BLCAP, ABI3BP, MYH9, TNS3, PTK2, CAPRIN2, N4BP2L2, ADAMTS16, MYO10, HMGA2,
SETX, MAML2, OSMR, PCDH1, PTHLH, DST, MCL1, IMMP2L, BCL2L1, MAP4K4, TGM2, ATXN1, HIVEP3, ETS1, DOK5, JMJD1C, PLS3, TPM3, EPB41L1, PALLD, LUZP1, SRGAP1, EXOC6B, HIVEP2, PRELID2

Decreased expression (100):
GAPDH, TMSB10, PTMA, TPT1, S100A10, RPS21, MT2A, RPLP1, LOC112694756, RPS6, RPS8, TMSB4X, GNAS, LMNA, HSPA5, RPL11, ARL6IP1, KRT17, RPLP2, PGK1, IFITM3, RPS19, H1-0, B2M, RPS24,
RPL8, RPS13, KDM3A, RPL23, RPL12, IRF2BP2, RPL34, RPL35A, RPL37, S100A6, S100A2, STC1, HSP90B1, RPL19, RPS3, RPL27A, EIF1, MARCKS, RPS25, S100A9, FTL, TAF1D, MT1X, RPLP0, RACK1,
ERO1A, HLA-B, ENO1, YWHAB, OGA, RLF, RPS27A, NAP1L1, RPL26, ARFGEF2, RPS20, RPL30, PPDPF, RPL5, SF3B2, ARID4B, RPS12, RPL31, GOLGA4, PSMA7, NAMPT, BHLHE40, CANX, RICTOR, YBX1,
IER3, MORF4L2, RPS14, RPL32, CAV1, ARF1, MATR3, AHNAK, CAVIN1, RPL28, RPL35, RPL7A, ANXA2, RPL36, RPS11, LGALS1, SQSTM1, RPS27, ATP1B1, ANXA1, RPS29, HSPD1, FSCN1, RPS16, VDAC1
